Set: CRCGN009_HEPG2_24H:D08
Species: Homo sapiens
Database: Harmonizome dataset Carcinogenome Chemical Perturbation Carcinogenicity Signatures
Description: methyl carbamate 20.1 um perturbation at 24 h in HEPG2 (Carcinogenome)
Set type: small molecule perturbation
Association: gene-small molecule perturbation associations by differential expression of gene following small molecule perturbation
Measurement: gene expression by L1000 assay

Increased expression (37):
- ADGRE5 (adhesion G protein-coupled receptor E5)
- RELB (RELB proto-oncogene, NF-kB subunit)
- ABCC5 (ATP binding cassette subfamily C member 5)
- JADE2 (jade family PHD finger 2)
- CDPF1 (cysteine rich DPF motif domain containing 1)
- MOK (MOK protein kinase)
- GPER1 (G protein-coupled estrogen receptor 1)
- VAV3 (vav guanine nucleotide exchange factor 3)
- PRKCH (protein kinase C eta)
- LPAR2 (lysophosphatidic acid receptor 2)
- EPHA3 (EPH receptor A3)
- MINDY1 (MINDY lysine 48 deubiquitinase 1)
- DOK2 (docking protein 2)
- PAF1 (PAF1 component of Paf1/RNA polymerase II complex)
- WDR7 (WD repeat domain 7)
- EVL (Enah/Vasp-like)
- NUDT9 (nudix hydrolase 9)
- TBP (TATA-box binding protein)
- HEBP1 (heme binding protein 1)
- CNPY3 (canopy FGF signaling regulator 3)
- ADH5 (alcohol dehydrogenase 5 (class III), chi polypeptide)
- RPS6KA1 (ribosomal protein S6 kinase A1)
- DCUN1D1 (defective in cullin neddylation 1 domain containing 1)
- MAN2B2 (mannosidase alpha class 2B member 2)
- BACE2 (beta-secretase 2)
- DCUN1D4 (defective in cullin neddylation 1 domain containing 4)
- CTSL (cathepsin L)
- DOCK5 (dedicator of cytokinesis 5)
- RAB31 (RAB31, member RAS oncogene family)
- ACADSB (acyl-CoA dehydrogenase short/branched chain)
- CETP (cholesteryl ester transfer protein)
- PLSCR3 (phospholipid scramblase 3)
- DRC9 (dynein regulatory complex subunit 9)
- PHC1 (polyhomeotic homolog 1)
- CASP10 (caspase 10)
- TTC38 (tetratricopeptide repeat domain 38)
- DENND1C (DENN domain containing 1C)

Decreased expression (37):
ST6GALNAC2, CCNB1, IARS2, DSG2, YME1L1, CD320, PCNA, HERPUD1, PRPF4, SLC7A5, ZW10, GNAS, SMNDC1, OXA1L, PEG10, CDC20, CNDP2, IFRD2, CDKN1B, DHRS7, ERC2, NUDCD3, WASHC4, DNAJB6, TCEAL4,
TMEM115, TRMT2A, CUL1, ZNF274, SUPV3L1, CHEK1, SLC35F6, CPNE3, HEBP2, ATP6V1D, PLEKHJ1, GDF9
